# BB-57-NT83_0.1uM

Organism: Homo sapiens
Source: Harmonizome dataset NIBR DRUG-seq U2OS MoA Box Gene Expression Profiles
Set type: drug perturbation
Association: gene-drug perturbation associations by differential expression of gene following drug perturbation
Measurement: gene expression by RNA-seq

Dose=0.1uM, 1-Naphthalenol, 5,6,7,8-tetrahydro-6-[propyl[2-(2-thienyl)ethyl]amino]-, DRD2 agonist targeting DRD2 (Novartis, 57537)

Increased expression (57):
RPS9, NDUFB11, FAU, NDUFB7, LGALS1, S100A11, ELOB, LSM7, RPL35, UBC, NDUFA11, RPS16, PSMB6, PGP, NDUFB9, TRMT112, PFDN5, GSTP1, NME1, COX7A2, TUBA1B, NAA38, GADD45GIP1, TIMP1, NDUFS7,
CDC20, LAMTOR4, MRPL57, UQCR11, NDUFA2, SIVA1, ZNF593, RPS11, RPL28, WDR54, PHPT1, ZNF90, S100A2, C12orf57, COX5B, TMEM258, NANS, CIAO2B, NME1-NME2, ECI1, RPLP1, DDTL, PSMC3, NENF, COX6A1,
C19orf53, RPS5, RPL8, TSTD1, S100A9, ATP5MF, EEF1D

Link: https://pubchem.ncbi.nlm.nih.gov/compound/57537
